# Zbtb7b KO mouse GSE17812 sample 1681

Organism: Mus musculus
Source: Enrichr library Gene Perturbations from GEO
Set type: genes differentially expressed after knockdown, knockout, mutation or overexpression of the named gene
Resource: http://www.ncbi.nlm.nih.gov/geo/

Up-regulated or higher (141):
- Rpsa (ribosomal protein SA)
- Snord104 (small nucleolar RNA, C/D box 104)
- Lsm4 (LSM4 homolog, U6 small nuclear RNA and mRNA degradation associated)
- Gm12508 (predicted gene 12508)
- Gzmk (granzyme K)
- Id2 (inhibitor of DNA binding 2)
- Uba52 (ubiquitin A-52 residue ribosomal protein fusion product 1)
- Rpl35a (ribosomal protein L35A)
- Rps7 (ribosomal protein S7)
- E2f5 (E2F transcription factor 5)
- Hcst (hematopoietic cell signal transducer)
- Mrpl41 (mitochondrial ribosomal protein L41)
- LOC100044627
- Naca (nascent polypeptide-associated complex alpha polypeptide)
- Gm10268 (predicted gene 10268)
- Rplp1 (ribosomal protein lateral stalk subunit P1)
- Tpt1 (tumor protein, translationally-controlled 1)
- Rpl36a (ribosomal protein L36A)
- Rpl15 (ribosomal protein L15)
- Rpl18a (ribosomal protein L18A)
- Gm4076 (predicted gene 4076)
- Ly6e (lymphocyte antigen 6 family member E)
- Rpl8 (ribosomal protein L8)
- Rps21 (ribosomal protein S21)
- Gzmm (granzyme M (lymphocyte met-ase 1))
- Rps6-ps4 (ribosomal protein S6, pseudogene 4)
- Rpl10 (ribosomal protein L10)
- Zfp512 (zinc finger protein 512)
- Slc25a40 (solute carrier family 25, member 40)
- Cwc15 (CWC15 spliceosome-associated protein)
- Ndufa6 (NADH:ubiquinone oxidoreductase subunit A6)
- Rplp0 (ribosomal protein lateral stalk subunit P0)
- Rplp2 (ribosomal protein lateral stalk subunit P2)
- Pdk1 (pyruvate dehydrogenase kinase, isoenzyme 1)
- Pdcd5 (programmed cell death 5)
- Ctla2b (cytotoxic T lymphocyte-associated protein 2 beta)
- Rps14 (ribosomal protein S14)
- Gm10709 (predicted gene 10709)
- Myc (Myc proto-oncogene, bHLH transcription factor)
- Rps5 (ribosomal protein S5)
- Rpl31-ps12 (ribosomal protein L31, pseudogene 1 2)
- 1200015M12Rik (RIKEN cDNA 1200015M12 gene)
- Crtam (cytotoxic and regulatory T cell molecule)
- Rps15a (ribosomal protein S15A)
- Cd44 (CD44 antigen)
- Rpl23 (ribosomal protein L23)
- Gm13430 (predicted gene 13430)
- Ctla2a (cytotoxic T lymphocyte-associated protein 2 alpha)
- Gm3150 (predicted gene 3150)
- Fen1 (flap structure specific endonuclease 1)
- Rbms1 (RNA binding motif, single stranded interacting protein 1)
- Trgv1 (T cell receptor gamma, variable 1)
- Vmp1 (vacuole membrane protein 1)
- Gm8225 (predicted gene 8225)
- Rps11 (ribosomal protein S11)
- Sumo2 (small ubiquitin-like modifier 2)
- Rpl38 (ribosomal protein L38)
- Ccl5 (C-C motif chemokine ligand 5)
- Rpl3 (ribosomal protein L3)
- Plaat3 (phospholipase A and acyltransferase 3)
- Rpl34 (ribosomal protein L34)
- Rps23 (ribosomal protein S23)
- Rpl37rt (ribosomal protein L37, retrotransposed)
- Ctsw (cathepsin W)
- Lilrb4a (leukocyte immunoglobulin-like receptor, subfamily B, member 4A)
- Anp32b (acidic nuclear phosphoprotein 32 family member B)
- Rps29 (ribosomal protein S29)
- Trgv3 (T cell receptor gamma, variable 3)
- Rpl31-ps17 (ribosomal protein L31, pseudogene 17)
- A630038E17Rik (RIKEN cDNA A630038E17 gene)
- Rpl13a (ribosomal protein L13A)
- Thy1 (thymus cell antigen 1, theta)
- Rps18-ps6 (ribosomal protein S18, pseudogene 6)
- Eef1a1 (eukaryotic translation elongation factor 1 alpha 1)
- Gm6756 (predicted gene 6756)
- Rpl27 (ribosomal protein L27)
- Rps27rt (ribosomal protein S27, retrogene)
- Rpl39-ps1 (ribosomal protein L39, pseudogene 1)
- LOC100503055
- Katnb1 (katanin p80 (WD40-containing) subunit B 1)
- Rps12 (ribosomal protein S12)
- Rps16-ps2 (ribosomal protein S16, pseudogene 2)
- Plac8 (placenta-specific 8)
- Rps28 (ribosomal protein S28)
- Rpl19 (ribosomal protein L19)
- B2m (beta-2 microglobulin)
- Polr2k (polymerase (RNA) II (DNA directed) polypeptide K)
- Ms4a4b (membrane-spanning 4-domains, subfamily A, member 4B)
- Rps27a (ribosomal protein S27A)
- Il27ra (interleukin 27 receptor, alpha)
- Ubb-ps (ubiquitin B, pseudogene)
- Rps20 (ribosomal protein S20)
- Gm5805 (predicted gene 5805)
- Casp1 (caspase 1)
- Ndufv2 (NADH:ubiquinone oxidoreductase core subunit V2)
- Eomes (eomesodermin)
- Erdr1x (erythroid differentiation regulator 1 x)
- Rpl23a (ribosomal protein L23A)
- Sell (selectin, lymphocyte)
- Gimap4 (GTPase, IMAP family member 4)
- Gm16409 (predicted gene 16409)
- Rpl26 (ribosomal protein L26)
- Rpl17-ps9 (ribosomal protein L17, pseudogene 9)
- Gmfg (glia maturation factor, gamma)
- Rpl5 (ribosomal protein L5)
- Rpl37a (ribosomal protein L37a)
- Rnaset2a (ribonuclease T2A)
- Hsd11b1 (hydroxysteroid 11-beta dehydrogenase 1)
- Rpl41 (ribosomal protein L41)
- Rps3 (ribosomal protein S3)
- Tcl1b3 (T cell leukemia/lymphoma 1B, 3)
- Gm7536 (predicted gene 7536)
- Atp5me (ATP synthase membrane subunit e)
- Ndufv3 (NADH:ubiquinone oxidoreductase core subunit V3)
- H2-T11-ps (histocompatibility 2, T region locus 11, pseudogene)
- Sec11c (SEC11 homolog C, signal peptidase complex subunit)
- Gm10335 (predicted gene 10335)
- Rpl13 (ribosomal protein L13)
- Rpl7a (ribosomal protein L7A)
- Psmb6 (proteasome (prosome, macropain) subunit, beta type 6)
- Pdcd4 (programmed cell death 4)
- Rps17 (ribosomal protein S17)
- Rps24 (ribosomal protein S24)
- Psmb10 (proteasome (prosome, macropain) subunit, beta type 10)
- Tma7 (translational machinery associated 7)
- Ppia (peptidylprolyl isomerase A)
- Eef1b2 (eukaryotic translation elongation factor 1 beta 2)
- Rps8 (ribosomal protein S8)
- Psme1 (proteasome (prosome, macropain) activator subunit 1 (PA28 alpha))
- Psmb8 (proteasome (prosome, macropain) subunit, beta type 8 (large multifunctional peptidase 7))
- Rps2 (ribosomal protein S2)
- Rps10 (ribosomal protein S10)
- Cd52 (CD52 antigen)
- Uqcr11 (ubiquinol-cytochrome c reductase, complex III subunit XI)
- LOC665506 (T-cell receptor beta-2 chain C region-like)
- Rps15 (ribosomal protein S15)
- Tmsb10 (thymosin beta 10)
- A130040M12Rik (RIKEN cDNA A130040M12 gene)
- Edf1 (endothelial differentiation-related factor 1)
- C1qbp (complement component 1, q subcomponent binding protein)
- Rpl32 (ribosomal protein L32)

Down-regulated or lower (459):
1700003E16Rik, 2410004B18Rik, 3930401B19Rik, A130071D04Rik, Abracl, Actg1, Actr3, Adcy7, Adnp, Ahnak, Ahsa2, AI467606, AI661384, Akirin1, Akna, Ankrd13a, Anxa1, Ap1m1, Ap3s1, Arfip1, Asah1, Atf1, Atp10d, Atp11b, Atp1b3,
Atp2b1, Atp5f1a, Atp5mc3, Atp5pb, Atp6ap1, Atp6ap2, Atp6v0c, AU020206, Aven, B230337E12Rik, BC005537, BC094435, Bcap31, Bcl11b, Bloc1s2, Bmi1, Bms1, Btbd10, Btg1, Btg2, Cab39, Cacybp, Canx, Capn2, Capza1,
Casp2, Cbfb, Ccng1, Cct3, Cct4, Cct5, Cct6a, Cct7, Cd2, Cd3g, Cd48, Cd5, Cd53, Cdc42, Cdc42se1, Cdipt, Cdk11b, Cdk17, Cetn2, Chmp5, Chordc1, Chsy1, Cks2, Clk1, Clptm1l,
Cmas, Cnbp, Cnn2, Cnpy4, Cntd1, Cox4i1, Cox6b1, Cox6c, Cox7a2l, Cpne1, Crip1, Csde1, Cse1l, Ctbp1, Scp2, Ctnnb1, Ctsd, Ctss, Cul1, Cyb5r4, Cyba, Cytip, Dad1, Dapl1, Dazap2,
Dcaf13, Ddx17, Ddx3x, Ddx5, Degs1, Dek, Dennd4c, Dhx15, Dhx9, Dap3, Dnaja1, Dnaja2, Dnajb1, Dnajc15, Dnmt1, Dock10, Dock11, Dpysl2, Dusp1, Dvl1, Dynll1, Eef1d, Eef2, Egln2, Eif1,
Eif3e, Eif4a2, Elovl5, Emc2, Ep300, Esyt1, Ets1, Ewsr1, F2r, Fam107b, Fam114a2, Fam13b, Fam168b, Fam32a, Fbl, Fgf13, Fhip2b, Flna, Fnta, Fos, Fxyd5, Fyb1, Gbp7, Ghitm, Gimap3,
Glul, Gm13363, GM19420, GM19558, GM20253, Gm4596, Gm5643, Gm6788, Gm8203, Gnai3, Golga7, Gpbp1, Gpi1, Gramd1a, Gramd4, Grpel1, Gvin1, Gzma, Gzmb, H1f2, H2-K1, H2-L, H2-Q10, H2-Q7, H3f5,
Hars1, Hax1, Hbb-b1, Hint1, Hmgn1, Hmgn2-ps1, Hnrnpa1, Hnrnpa2b1, Hnrnpa3, Hnrnpab, Hnrnpf, Hnrnph1, Hnrnph2, Hnrnpk, Hnrnpm, Hnrnpu, Hprt1, Hsdl1, Hsp90aa1, Hsp90ab1, Hspa1a, Hspa1b, Hspa5, Hspa8, Hspd1,
Hspe1, Hsph1, Ice1, Ifi203, Ifi209, Ifi47, Ifng, Ik, Il18r1, Il2rg, Immp1l, Inpp5b, Irf1, Itgb2, Itm2b, Ivns1abp, Jtb, Jun, Kcnj8, Klhl6, Klra3, Klrc1, Klrd1, Klre1, Klrg1,
Krtcap2, Lamtor1, Lamtor3, Lamtor5, Larp4b, Lat, Lck, Ldha, Lgals1, Lgals3, LOC100045848, LOC100045866, LOC100048552, Lrrc8c, Lrrfip1, Lrwd1, Lsp1, Luc7l3, Magoh, Magt1, Man2a1, Manf, Mat2a, Matr3, Mcl1,
Mcts1, Mdh2, Med10, Mettl23, Mknk2, Mndal, Mob1a, Morf4l1-ps1, Morf4l2, Mrfap1, Mrpl24, Ms4a6b, Msn, Mtpn, Myl6, Mylip, Myo1g, Nap1l4, Naxe, Ndfip1, Nfkbia, Nfkbid, Ngdn, Ngly1, Nme2,
Nop10, Npc2, Npm1, Nptn, Sf1, Nrros, Nt5c, Nudt16l1, Nup153, Oaz1, Oaz1-ps, Oga, Ormdl1, Oser1, Ostm1, P4hb, Padi2, Paip2, Park7, Pcbp1, Pcna, Pcnp, Pdcd6, Pde3b, Pebp1,
Pgd, Pgk1, Picalm, Piezo1, Pld3, Pmaip1, Polr2b, Polr2g, Ppp1ca, Ppp1cc, Ppp1r12a, Ppp1r18, Ppp2r1a, Ppp4r2, Ppp6c, Pptc7, Prdx1, Prkar1a, Prkcq, Prpf19, Prpf4b, Psmb3, Psmb4, Psmb5, Psmc3,
Psmd6, Ptges3, Ptp4a2, Pttg1, RAB1, Rab5a, Rab8b, Rabggtb, Ran, Rap1a, Rap1b, Rapgef2, Rars1, Rassf5, Rbm45, Rc3h1, Rdx, Rgs2, Rheb, Rnf111, Rnf115, Rnf125, Zfp36, Rnf145, Rnps1,
Rpa1, Rpl17, Rpl22l1, Rpn1, Rps3a1, Rsrp1, Rtn3, Rybp, S100a4, S1pr4, S1pr5, Saraf, Sec11a, Selplg, Sema4f, Senp3, Septin9, Serp1, Sf3b1, Sft2d1, Sgk1, Sh3bgrl3, Sirt7, Skp1, Slc3a2,
Slc44a2, Slc71a2, Slfn2, Slfnlnc, Smad4, Smpdl3a, Snrpd2, Snrpe, Snx17, Spcs2, Spcs3, Spn, Srp14, Srsf7, Ssr3, Stk10, Stk17b, Stk26, Stk4, STXBP3A, Sucla2, Sumo1, Sun2, Supt4b, Taf13,
Tagap1, Tagln2, Tbca, Tbx21, Tcp1, Tent4b, Tent5a, Tgtp1, Timm23, Tm9sf2, Tm9sf3, Tmbim6, Tmed2, Tmed9, Tmem128, Tmx1, Tnfaip8, Tnks2, Tomm20, Tpm4, Tprg1l, Tra2b, Trappc8, Trav9d-3, Trir,
Trp53inp1, Ttc13, Tuba1a, Tuba1b, Tuba4a, Twf2, Txnip, Ubc, Ube2d3, Ubxn1, Ubxn4, Ugdh, Upf3b, Uqcc3, Uqcrb, Vbp1, Vdac3, Vim, Vps4b, Vsir, Wdr82, Wnk1, Wtap, Xlr4c, Xpo1,
Ypel5, Ythdc1, Ywhab, Ywhah, Ywhaq, Yy1, Zfand6, Zfp36l1, Zranb2

Study: GSE17812
